ALOX5AP OE human GSE23702 sample 1566
Homo sapiens, Enrichr library Single Gene Perturbations from GEO

Study: GSE23702
Set type: genes differentially expressed after knockdown, knockout, mutation or overexpression of the named gene

Up-regulated or higher (367):
APOBEC3B, SLC10A5, ZNF593, MT1X, ATF7IP2, SNORD5, NARS2, MRPL35, LOC642947, MTUS1, SNORD36A, SERF1A, SNORD51, ZNF567, ALMS1, SLC31A1, ZRANB3, SNORD45A, SLPI, SACS, GPAM, TRIM13, FSCN1, SNORA13, SNORA20,
ANXA2, ADGRE2, ZNF597, SNAP29, SEPTIN14P20, ZNF566, RAB3C, COX5B, ZNF675, ATP5MC1, TAS2R50, SGO1, PDE3B, ASS1, TRAM2, NSMF, PARGP1, CD44, UFSP2, ZNF681, CHIC2, ANKRD36, HIP1, INTS4, CYB5A,
CCNE2, DTD2, CYB5D1, RPP21, TAS2R19, CCDC26, RNU4ATAC, RYBP, VANGL1, FYN, SNORA38B, EPX, ZBTB11, MIR15A, HYLS1, MCAM, PIK3R4, AAK1, LOC100130713, POLR1HASP, SNORD4B, SNORD13P3, ATP1B1, TAF9B, STS,
FAM43A, NETO2, HAUS1, P2RY2, DTWD2, SNORA71D, CGRRF1, VAV2, PGBD5, CCNK, TMTC2, ZNF480, HSPA1A, TENT5C, EBF3, HOMER1, CTNNAL1, SNORD14C, RPAP2, NPM3, MOK, RALGAPA1, OSGEPL1, RPP38, RSU1,
NT5DC2, NAF1, RAB27B, RNF125, PLXND1, CA8, SNORD36B, SERPINB8, MNAT1, CTSH, NUDT5, MT2A, ZNF398, LMLN, KRR1, PPP1R12B, TAF2, RFLNB, SPHAR, RPP40, PIK3C2A, LRRC8C, POP4, ZNF138, MAML2,
SNORA74A, RASAL2, HACD2, CLEC5A, FAM106C, ZNF280C, HERC5, RNASE2CP, UBR3, VTRNA1-1, NCS1, ANXA8, DTYMK, RNF130, CA2, FAM117B, CYTL1, C11orf24, PIH1D2, VTRNA1-3, PHACTR4, NT5DC3, GEMIN5, PSMB6, SNORA24,
DUSP10, KLRA1P, SIRAL1, STAB1, SLC39A14, SNORD13, MIR646HG, HDC, MMP2, SASS6, TAS2R31, RHEX, INPP5A, PDP1, TBL1X, MIMS1, CLOCK, RAD54B, TAF4B, LGALS1, OCR1, SPICE1, SNORD58A, ZEB1, BEND3,
MYO9A, TAS2R14, HSPA1B, SLC7A11, RAB38, FLJ36840, FIRRM, ZNF382, F3, CCDC66, NOL7, CEP170P1, DOCK10, PSD3, C12orf75, CERS5, RBP4, FCHSD2, MIR186, SNORD82, EBAG9, ZNF805, ZNF737, GAS5, CEP170,
RPGRIP1L, SPARC, GINS2, MTARC1, CLN5, FNTB, LRRC8B, MS4A3, CTSW, RESF1, CCDC34, MORN2, CTSG, SNORD4A, SNORA23, FAM217B, VIM, MRPL40, CDIN1, TRAK2, DNMT3B, STAMBPL1, SSBP2, SNORA16A, CST7,
AFF2, ELOVL3, MGST3, STRADB, EPHX1, C15orf61, ZBTB16, GNG4, MT1F, C18ORF21, SNORD41, ATG2B, TNFSF10, NCALD, MIR181B1, KIF15, NQO1, RET, LYZ, NUDT7, DMAC1, LHFPL6, ROPN1L, DCP1B, MND1,
JPX, TNFAIP3, ADI1, PDP2, ERRFI1, MRPS11, DENND11, SLC20A1, WT1-AS, ZNF708, GNA11, TAS2R20, PTGER4, UBXN8, MT1G, MRPL13, ZNF718, ANKRD12, HP, CAPN2, CMSS1, FBN2, DCP1A, DDHD1, NDUFB6,
ZNF826P, LOC100134822, HVCN1, FARS2, H3C1, HS6ST1, ATMIN, IL17RA, MIR142, ABHD5, FCGR2A, ASIC1, PFKM, CDC42EP3, ELP1, DTWD1, TENT4B, GSAP, BCL11A, SYT11, SCRN3, H4C4, ATXN7L1, DDIAS, DCUN1D4,
TULP4, GPR85, TAS2R4, CRTC3, RNU5A-1, RBBP9, TULP3, LOC728323, TMEM254, DCAF17, COX16, SHLD2P1, MRC2, UNC5C, ASGR2, SNORA3A, CSPP1, SDC2, SNORD47, CCNA1, SNORD42A, SPRY4, TMED10P1, MMP9, STX2,
MAP7D3, CCNT1, MYO1B, MIR155HG, GTF2A2, LRRC37B, SNORD14E, PRG2, BCL2, CYP1B1, MTA3, USP13, ST3GAL6, PRXL2C, FBXO16, AHNAK, BEND6, SND1-IT1, TNF, ZEB2, PACRGL, CHAC2, TBC1D19, E2F5, POLE2,
ESCO2, OSBPL11, THBS1, CD58, SNORA50A, CHST11, RDH10, PCGF6, PHLPP2, HEXB, FASTKD3, PEA15, PTPRE, ARF2P, HEBP1, ZNF429, MGST1

Down-regulated or lower (233):
STARD4, MYO1F, THEMIS2, CTSD, UBA7, PSG8, SELL, LGALS3BP, CCL2, IRF1, BRI3, PSMC3IP, CEBPE, ALAS1, COXFA4, HCLS1, CASP7, NECTIN1, SEMA6B, MIR125B1, NCF2, CEBPB, CFP, USP17L20, PKM,
HLA-E, TMC6, GUSB, CYBA, AZU1, FKBP2, GADD45A, METTL5, LGALS9C, RGS1, TXNIP, SNORD115-24, ASRGL1, EEF1AKMT1, RCSD1, CDC42EP4, MAPKAPK2, KCNH4, PARL, ARHGAP12, DEFA4, INSIG2, CCR1, OARD1, STXBP2,
CTSS, CES1, MERTK, PAK1, SNORD115-39, MICOS10, SNORD115-20, SLCO5A1, SNORD115-43, MANBA, RAD23A, HLA-J, ALOX5AP, SLC8B1, ROR2, VSIR, SNORD115-26, BHLHE40, SERPINB1, HK3, RNU5D-1, APLP2, ADA, PFKFB4, USP17L9P,
EPB41L4A-AS1, CDK5RAP3, EPAS1, LFNG, SNORA73A, BPI, CYP4F3, PRDX5, SNORA21, ELOVL6, LAPTM5, FFAR2, GRK6, ISY1, CCDC88B, TYK2, TRIR, IFITM10, GFI1B, ITGAM, SCARNA17, GPR160, ABHD2, NCOA3, OAS3,
CCL24, PRAM1, PDCD4, HLA-A, SNORD115-34, MGST2, ICAM1, ASPNAT, RNA28S5, HLA-G, DUSP6, PKN1, MCEMP1, NDRG1, PIK3CG, ARAP1, NDUFA13, APBB1IP, SNORD115-42, CSK, GNG2, SNORD115-9, S100A8, LRG1, IVNS1ABP,
ELF4, FLOT1, RGS10, PLAAT4, PSMB9, SREBF1, DHRS3, SNORD115-29, VEGFB, ERAP2, UIMC1, SLA, ITGB7, CSF3R, DEFA3, TMC8, P4HA1, PARP14, SNORD115-22, ADGRG3, ANXA5, ABCA1, SNORD115-12, GBP5, NLRC4,
TLDC2, CTSZ, CXCR2, EWSR1, AGO1, IRAG2, MRPL2, ADGRE3, MDK, SMOX, CXCR4, RPPH1, HLA-B, SNORD115-36, FBP1, TMEM156, SNORD115-5, DDX60L, CAMKK1, JAML, LOC653653, RPS8, SLC2A5, ASB2, SNRPN,
B3GNT2, CD52, NAGA, OGFR, ITGAX, DAPP1, B4GALT1, FAM20C, IFI35, SNORD115-41, PADI4, USP17L6P, PADI2, SNORD115-1, PLCB2, NCF1, CRISP3, TNFAIP2, PSMB8, TRIM54, SCARNA7, RPL36AL, GCA, B2M, PTGS1,
PSMB10, PPP1R9B, ITGA6, STING1, LINC01001, CLEC11A, COTL1, RARB, LAMB3, GLOD4, HLA-C, SLC44A1, UBE2M, GM2A, FGR, VLDLR, CD38, IFNGR1, MALAT1, ITPR2, FAM107B, DRAM1, PLEK, CD300A, ADD3,
HPCAL1, HIC1, CYBB, C1RL, SNORD115-7, ARHGAP9, TGM2, SNORD115-6
